Organism: Homo sapiens
Source: Harmonizome dataset NIBR DRUG-seq U2OS MoA Box Gene Expression Profiles
Set type: drug perturbation
Association: gene-drug perturbation associations by differential expression of gene following drug perturbation
Measurement: gene expression by RNA-seq

Increased expression (23):
- RPL31 (ribosomal protein L31)
- PGK1 (phosphoglycerate kinase 1)
- TPI1 (triosephosphate isomerase 1)
- LDHA (lactate dehydrogenase A)
- CA9 (carbonic anhydrase 9)
- FDFT1 (farnesyl-diphosphate farnesyltransferase 1)
- HDAC5 (histone deacetylase 5)
- DDIT4 (DNA damage inducible transcript 4)
- ZP4 (zona pellucida glycoprotein 4)
- DHCR7 (7-dehydrocholesterol reductase)
- SH3D19 (SH3 domain containing 19)
- DBI (diazepam binding inhibitor, acyl-CoA binding protein)
- SCD (stearoyl-CoA desaturase)
- GUK1 (guanylate kinase 1)
- ITGB5 (integrin subunit beta 5)
- CEBPD (CCAAT enhancer binding protein delta)
- FDPS (farnesyl diphosphate synthase)
- TNIP1 (TNFAIP3 interacting protein 1)
- S100A9 (S100 calcium binding protein A9)
- CSNK1E (casein kinase 1 epsilon)
- TIMP1 (TIMP metallopeptidase inhibitor 1)
- LOC112694756 (uncharaterized LOC112694756)
- ALDOC (aldolase, fructose-bisphosphate C)

Decreased expression (3):
- TAGLN (transgelin)
- KRT75 (keratin 75)
- JPT1 (Jupiter microtubule associated homolog 1)

Set: AC-60-EU98_10uM
Dose=10uM, Amodiaquine, Antimalarial;Histamine Methyltransferase Inhibitor targeting HNMT (Novartis, 2165)
Link: https://pubchem.ncbi.nlm.nih.gov/compound/2165
